Organism: Homo sapiens
Source: Enrichr library Diabetes Perturbations GEO 2022
Set type: genes differentially expressed in disease samples or models against controls
Resource: https://appyters.maayanlab.cloud/#/Gene_Expression_T2D_Signatures

Up-regulated or higher (182):
AACS, ABCB10, ABCD3, ACACA, ACACB, ACLY, ACSS2, ADGRF1, ADIPOR2, ALAS2, ANGPTL8, ANKS4B, AQP8, AR, ARHGEF9, ARRDC3, ARSA, BCL6, BMP7, C4A, C6, C8A, C8B, CABYR, CAV1,
CEBPA, CES4A, CHD7, CHRNA2, CHRNA4, CIDEC, CSAD, CSRP3, CYP2U1, CYP7B1, CYP8B1, DBP, DDHD2, DIO1, DPY19L3, E2F8, ECHDC1, EGFR, ELOVL2, ELOVL3, ELOVL5, ELOVL6, ERBB4, ERC2, ERMP1,
EXTL1, F11, F2R, FABP1, FABP2, FABP5, FAM47E, FANCL, FASN, FITM1, FRAS1, G0S2, GCK, GLO1, GNAI1, GPAM, GPD2, HAO1, HES6, HGFAC, HOMER2, HSD17B12, HSD3B2, IL1RAP, INHBC,
INHBE, INSIG1, KLF10, LIPG, LPIN1, MCM10, ME1, MEIG1, MGLL, MID1IP1, MME, MOGAT1, MOXD1, MPST, MR1, MTNR1A, MYL1, NAT8, NCAM2, NMRK1, NOX4, NREP, NRP2, NSDHL, NUDT7,
NXPE2, OBP2A, OCIAD2, OLFML1, OLIG1, OSBPL3, PAOX, PAQR7, PAQR9, PDILT, PDK1, PDZK1, PDZK1IP1, PER3, PERP, PEX11A, PFKFB1, PFKFB3, PGM3, PGRMC2, PHOSPHO1, PIK3R1, PKLR, PLTP, PMVK,
PNPLA3, PPARA, PPARG, PPP1R3B, PROCA1, PROK1, PSTPIP2, RARRES1, RASSF3, RASSF6, RDH11, RGS16, RNF186, SCNN1A, SCP2, SDR9C7, SEL1L3, SERPINA11, SERPINA12, SERPINA7, SERPINE2, SH3BGRL2, SLC10A2, SLC15A5, SLC17A8,
SLC22A7, SLC23A1, SLC25A30, SLC35E3, SLC44A1, SNTG2, SORT1, SPATA22, SRD5A1, SREBF1, STARD4, SUCNR1, SUSD4, THEMIS, THRSP, TLCD1, TLCD2, TMEM120B, TMX4, TRHDE, TSC22D1, TSKU, TTC23, TTC39C, UCK1,
UGT3A1, ULK2, UNC13B, VNN1, WEE1, XKR9, ZFAND4

Set: GSE39752 STZ Mm Chip Liver
Study: GSE39752
